Organism: Mus musculus
Source: Enrichr library RummaGEO DrugPerturbations 2025
Set type: genes differentially expressed after treatment with a drug or compound
Resource: https://rummageo.com/

Up-regulated or higher (604):
Sec11c, Selenom, Eif2b1, Ears2, Fabp2, Eif5a, Hspe1, Ociad2, Hmgb3, Dazap1, Gale, Engase, Ube2c, Pold2, Homer2, Chn2, Nudt14, Rps7, Slc27a2, Ntmt1, Acox2, Cog2, Atp2a3, Nudt22, Miga1,
Snrpb, Tomm40, Hoxb7, Gba2, Acsf2, Etv4, Pcsk7, Bub1b, Idh2, Rpl28, Ccdc9, G6pc3, Tlcd3a, Espl1, Fam174b, Rpl13a, Hoxb8, Tkt, Gpx2, Zfp703, Cdca8, Ybx3, Tenm4, Hsd17b14, Ergic1,
Pradc1, Mfsd6l, Lmnb1, Ffar2, Mrto4, Osr2, Nkain1, Ccdc125, Lss, Pmf1, Rack1, Rpn2, Lrrc59, St6galnac2, Rps10, Evx1, Eef1g, Mthfd1l, Cps1, Dtl, Cldn2, Irx4, Raver1, Rps15, E2f8,
Ddx39a, Ern2, Tacc3, Xkr5, Ca8, Bcat2, Greb1, Tonsl, Cd24a, Timm50, Prpf19, Rps3, Atp13a1, Mybbp1a, Cbs, Cdk4, Itln1, Mcm5, Impdh2, Nrm, Dgkz, Rpl35, Fanca, Pck2, Ube2s,
Yipf1, Wnk4, Dnmt1, Fcsk, Ivd, Mia, Kif18b, Prodh, Shh, Tatdn2, Otc, Fat2, Larp1, Arfip2, Ncaph2, Ints7, Lonp1, Rita1, Smyd2, Cep131, Acaa1a, Gcnt3, Abcb9, Slc17a9, Qtrt1,
Insrr, Rpl13, Tm9sf1, Shmt1, Pebp1, Dus1l, Acot7, Rab3d, Rusf1, Pycr1, Mthfd1, Ppa2, Tmem98, Smim38, B4galnt1, Phgdh, Kcnq1, Rtn4r, Cdx1, Stard10, Hoxb6, Hc, B3gnt6, Slc19a1, Acsf3,
B4galnt2, Erfe, Chrnb4, Pgm3, Pmm2, Vars2, Rph3al, Rpl41, A4gnt, Slc9a8, C1qtnf6, Amn, Dnajc22, Nectin1, Trabd, Ramp1, Slc7a11, Faah, Mettl1, Txndc5, Eif4b, Ccn3, Mycl, Stxbp2, Kcnn4,
Edn2, Spag5, Glt1d1, Rpl10a, Uck2, Itga2, Noxa1, Sars1, Surf1, Polr1c, Ascl2, Fam107b, Snrpf, Mcm2, Mindy1, Kcnk1, Boc, Slc39a7, Myo1b, Aars1, Mia3, Ahcy, Adprhl1, Slc7a1, Gfus,
H2ax, Prkrip1, H6pd, Rps19, Rad54l, Slc17a2, Kif20a, Guca2b, Cenpa, Atf4, Pstpip2, Abhd11, Reg4, Sytl4, Tmem266, Surf2, Atoh1, Ccnf, Ano7, Plaat3, Galk2, Pccb, Rpl29, Tnfaip8l1, Msra,
Tfap4, Atp5mc2, Slc2a5, Kctd14, Sf3a2, Nsun2, Wdr62, Hmgcs2, Ddx54, Rpl7a, Eef1b2, Foxd2, Rassf4, Rhbdf1, Dap, Lsm4, Tcea3, Reep4, Acss1, Ppif, Rpl15, Polr2e, Pcbd1, Nup210, Tmem214,
Slc12a8, Slc1a5, Lrp8, Ppan, Eif4a1, Mcm3, Smim33, Yipf3, Ewsr1, Stx17, Vsig2, Trmt1, Rplp2, Cd276, Hmgb2, Pir, Rnf32, Slc1a4, Taldo1, Rps2, Nop56, Mrpl28, Rpl27a, Eif3b, Aspscr1,
Dph1, Slc6a9, Rps6, Rpl11, Piwil4, Slc7a4, Rpl18, Brca1, Cdo1, Tmsb10, Trpm5, Fam13a, Rpl12, Igdcc4, Tmem97, Depdc1b, Mrpl12, Prkcz, Cdca3, Iqgap3, Adgrg1, Degs2, Hes6, Slc39a11, Lrfn4,
Odc1, Tars1, Clspn, Mpdu1, Nr2c2ap, Cers6, Epn3, Erln, Cdx2, Cacfd1, Cope, Lig1, Tbc1d4, Creb3l4, Rpl14, Tbc1d22b, Pigo, Nqo1, Nupr1, Elac2, Kit, Gorasp2, Gsdme, Dele1, Sec61g,
Fen1, Aldh18a1, Klhdc8a, Apeh, Capn9, Prkg2, Myl7, Hdac11, Myc, Galnt12, Rpl26, Aspg, Bace2, Rsad1, Pde2a, Rps14, Spdef, Arhgap20, Nphs1, Rps13, Cracr2b, Rps9, Krt18, Mcm7, Slc4a2,
Tmem258, Slc35b2, Slc6a6, Muc3a, Pkmyt1, Akr7a5, Hnrnpab, C2cd4c, Rcc1, Cdt1, Tektip1, Tox3, Sfxn2, Suclg1, Cbr3, Kdelr1, Mthfd2, Kdelr3, Fbp1, Hoxd4, Hmga1, Cflar, Smim14, Ntrk2, Baiap2l2,
Pabpc4, Rfc5, Ang, Ddx43, Galnt10, Syt7, Tmed6, Rpl5, Fdps, Eepd1, Pola2, Proc, Kif22, Glb1, Cntrob, Rpl3, Camsap3, Rps8, Cdca7, Tcof1, Cars1, Chaf1a, Rpl19, Ssr4, Elapor1,
Arfgap1, Slc7a5, Pus1, Kif2c, Egf, Agr2, Cntrl, Gars1, Rplp0, Gmds, Eif2b2, Foxm1, Ncaph, Aldh5a1, Pitx2, Exosc2, Rpl6, Samd10, Greb1l, Rpsa, Fam117b, Rtkn, Hook2, Usp43, Pla2g4c,
Mmp7, Pole, Lmf1, Urm1, Mcm6, Hapln4, B4galt4, Ap4m1, Srsf2, Rap1gap, Preb, Nhp2, Rpl8, Fam3d, Impdh1, Rps18, Sapcd2, Tpsg1, Traip, Pdia5, Tbrg4, Tmem186, Mbp, Chaf1b, Rcc2,
Ncapd2, Auts2, Nr2e3, Mcrip2, Sgf29, Stmn1, Ephb2, Xylb, Mrpl52, Fgfr4, Pcsk9, Prkcsh, Haus4, Malrd1, Aldh16a1, Tspan13, Isyna1, Ifrd2, Prss8, Sybu, Hmgcl, Sh2d7, Prrc1, Ticrr, Mcm10,
Slc2a10, Ca12, Sdsl, Stc2, Muc2, Arhgef28, Cldn15, Kcne3, Rpl32, Tsfm, Kdelr2, Rps26, Rab15, Far2, Rps23, Spink4, Ptprn2, Fxyd3, Pi4k2b, Tiam1, Apex1, Chtf18, Rps5, Vars1, Mogs,
Trim28, Map3k21, Cd320, Cluh, Gart, Nars1, Ppp1r14b, Dut, Slc12a2, Rcc1l, Tm7sf2, Gpaa1, Aldh1b1, Ptpn18, Hpd, Tmem44, Cdca5, Rps16, Gcat, Slc25a35, Kcnh3, Pcyt2, Mknk2, Ppib, Sgsm3,
Rexo1, Rnase4, Mvk, Dmrta1, Ucp2, Nol6, Tedc1, Afap1l1, Cracr2a, Cdc20, C1qbp, Sidt1, Hoxb9, Ttyh3, Cpox, Arhgef39, Cln6, Uhrf1, Syngr2, Snrpg, Aurkb, Dnph1, Pisd, Ssr2, Aup1,
Gjb2, Tk1, Eef2, Asns, Efna4, Cdca7l, Rnf8, Tmem184a, Cgref1, Lpo, Chrm1, Idh1, Ruvbl2, Plk1, Mydgf, Tmed3, Shf, Banf1, Prlr, Psrc1, Nipsnap1, Vwa2, Acads, Mlxipl, Noc2l,
Axin2, Ung, Anxa13, Nle1, Bora, Gpld1, Mybl2, Mgat4b, Arhgef19, Galnt6, Alg5, Ptbp1, Slc50a1, Large2, Racgap1, Ndrg1, Rpl27, Rnf43, Tsku, Cdk5rap3, Sh2d6, Plet1, Rpl38, Hopx, Mgst2,
Pde8b, Ptger4, Kif12, Ccar2

Down-regulated or lower (661):
Cdh19, Rtl3, Ptchd1, Isl2, Grik1, Gpr149, Hdx, Stard6, Aff2, Nrxn1, Cyb5r2, Fn1, Glt8d2, Kcns3, Sh3pxd2a, Plppr5, Kcnk13, Slc13a3, Slitrk1, Prrx2, Grem2, Snai2, Aldh3a1, Fbxo27, Slc24a2,
Serpinh1, Oxct1, Emilin1, Havcr2, Ptgir, Adgrb2, Rnf112, Mgat5b, Foxs1, Plcl2, Vat1l, Ephb6, Map1b, Hic1, Nog, Nkain2, Brinp1, Arhgap28, Evx2, Gnao1, Alk, Nnmt, Chrdl1, Nrsn1, Cntn2,
Cntn6, Sgcd, Pcdh9, Meis1, Insyn1, Twist1, Hhatl, Ppfia2, Adamtsl3, Parp3, Pdyn, Chsy3, Ahnak2, Cdh13, S100a9, Prkg1, Slc19a3, Tnr, Adamts19, Nos1, Col6a2, Wasf3, Col4a1, Itih3, Ajap1,
Vsnl1, Lpp, Tmem255b, Il13ra1, Hivep2, Krt17, Tro, Tmem255a, Tgm3, Twist2, Fam8a1, Adipoq, Ankrd45, Prph, Cox4i2, Peg10, Lsamp, Tubb3, Gjc2, Wnk1, Ano5, Col1a1, Cd28, Kcnip1, Pcdhga11,
Olfml2b, Gnaq, Dpysl3, LOC728392, Neb, Atp8b4, Negr1, Gap43, Larp6, Ccbe1, Anxa6, Grm7, Spock1, Dennd5a, Entpd1, Cmtm5, Sema3a, Fam78b, Col24a1, Tmem64, Frzb, Zfp536, Rbfox3, Oxsr1, Col3a1,
Svil, Bgn, Calhm5, Lum, Egflam, Epha8, Gal3st4, Stxbp5l, Phactr3, Adamts20, Sncb, Fxyd4, Mapk10, Zfp354c, Opn1sw, Gpr176, Scn9a, Hebp1, Rhbdl2, Pea15a, Cd248, Ddr2, Gsn, Pls3, Cacnb2,
Csmd1, Hey2, Mrgprf, Ppp1r9b, Syt4, Plbd1, Cntn5, Fstl1, Dchs2, Gfra4, Tmeff2, Iglon5, Jcad, Kcnj12, Trpc4, Abca9, Kcnt2, Srsf12, Ldb2, Rbm24, Tex15, Akt3, Slc6a17, Lgi4, Zfp365,
Atp1b2, Tlx2, Clip4, Gpr34, Arsi, Nalf1, Col9a2, Kank2, Ntsr1, Wnt2, Gabrb3, Niban1, Asphd2, Sv2b, Il6st, Fbxo41, Lamc1, Stmn4, Mab21l1, Hspg2, Cped1, Zeb1, Rem1, Rims1, P3h2,
Hdgfl3, Tubb6, Adamts6, Ankdd1b, Angpt1, Rit2, Adgrl1, Armcx2, Cpb1, Lrrc7, Stac2, Clvs2, Adamts12, Cacna1g, Tead1, Ptgfr, Kif7, Lrrtm2, Pkd1, Kcnmb1, C1ql1, Septin3, Tmem26, Anapc2, Cpne4,
Elmod1, Acsl6, Stac, Ngfr, Fgf10, Nap1l2, Ms4a14, Fgf13, Diras2, Pde5a, Fxyd7, Fat3, Tcerg1l, Bmpr1b, Tgm2, Kcng1, Fam131b, Cd109, Bmerb1, Upp1, Saxo1, Rspo2, Arsj, Mrc2, Gask1a,
Angpt4, Ccn4, Zdbf2, Anxa3, Rspo3, Gnpda1, Syt17, Gpm6b, Frem1, Nkd2, Ndrg4, Kcnj5, Alkal1, Loxl4, Ntng1, Pou3f3, Dpysl4, Tmem178b, Cbln2, Nckap1, Capn2, Stmn3, Sostdc1, Htr3a, Syt1,
Fhl1, Dynll1, Nid1, Megf10, Tspan2, Ehbp1l1, Arhgap44, Prss12, Nav3, P2ry14, Adam23, Spats2l, Mmp16, Ephb1, Mypn, Ebf2, Dlgap2, Vgll3, Pakap, Cdh8, Rdx, Htr2a, Kcp, Ptn, S100a14,
Jph3, Adamts8, Klhl30, Pax9, Map7d1, Pcdhac2, Slc10a4, Klk15, Scube2, Kcnc2, Dtna, Jph1, Fabp7, Clgn, Epha3, Cass4, Plppr4, Notch2, Lrrc55, Cav3, Col6a1, Ryr1, Fibin, Cldn1, Col5a1,
Cmya5, Map7d3, Pcp4, Amotl1, Btla, Zcchc12, Nipal4, Nmu, Postn, Clec5a, Tspan11, Pbxip1, Pak3, Calb2, Myocd, Agtpbp1, Axl, Gdf5, Fstl5, FCGR1A, Msc, Qki, Fhod3, Mpz, KIAA1614,
Map7d2, Add2, Tshz2, Atp2b3, Mamdc2, Ngb, Gpr162, Pla1a, Cybrd1, Minar2, Lmo3, Nalcn, Kif5a, Clvs1, Gprasp1, Flot2, Cdh11, Dpysl5, Mcemp1, Mpped2, Snap91, Gria1, Fibcd1, Rph3a, Zfp583,
Ggta1, Il34, Chodl, Tenm2, Mgarp, Vcl, Pcdh7, Tmigd3, Rasl10b, Gpr63, Ecm1, Musk, Ehd2, Astn2, Adra2c, Col6a3, Synpr, Slc8a3, Tmem200c, Npy4r, Arhgef17, Myo16, Tmem200a, St6galnac5, Syne1,
Tceal3, Nell1, Pth1r, Il13ra2, Fam184a, Omg, Il18, Fbn1, Ccdc88a, Nrg3, Lpar4, Pten, Hlf, Grp, Stat3, Tmem179, Nexn, Nell2, Vwa1, Pnck, Akap6, Zc3h12b, Palld, Nptn, Gpc4,
Adgra1, Npas4, Inha, C1qtnf2, Sparc, Lsp1, Msn, Slco3a1, Septin7, Calm2, Rxrg, Scn7a, Ptger2, Loxl1, Fam163a, Tenm3, Hspb2, Pcdh11x, Lrrc4b, Gli2, Abcg5, Prkacb, Ctnna3, Gjd3, Acap2,
Kcna1, Cd9, Fam13c, Insyn2b, Syt9, Cidea, Scg2, Lonrf2, Zfpm2, S100a8, Lrrn2, Tmem74, Arhgef25, Tmem271rt, Dse, Kcna5, Actn2, Ptprz1, Npy, Colec11, Prrg3, Cald1, Slitrk5, Nxph3, Myt1l,
Ptafr, Nefl, B3gnt7, Npr3, Gpr88, Nkx3-2, Actr3b, Togaram2, Sox2, Chn1, Nap1l5, Rarb, Enpp2, Slc8a2, Pgr, Mycbp2, Itgb1, Srpx, Eya1, Elovl4, Dstn, Tmem132e, Nlgn3, Olfm2, Gpr37l1,
Aplp2, Col1a2, Kif5c, Flrt1, Necab1, Gdf3, Caly, Pabpc1l2b, Sfrp2, Slc45a1, Ncam2, Edil3, Maneal, Casp14, Hoxd12, Cacna1c, Gas2l2, Foxf2, Dbh, Plekhb1, Parp8, Ggh, Slc15a1, Myh10, Prmt8,
Fbxo32, Pja2, Cacna2d1, Pcbp3, Kcna6, Popdc1, Cldn10, Stx2, Rbfox1, Itga9, Ppp2r2c, Svop, B3galt1, Reck, Timp2, Filip1l, Avpr1a, Bglap, Rtn1, Nt5c3, Gli3, Avpr1b, Gfra2, Tshz3, Otor,
Ccdc39, Syt6, Gdnf, Pitx1, Eef1a2, Mcam, Smarca1, Lama1, ZNF660, Lrch2, Inka1, P2ry13, Pnma2, Mgat4a, Blk, Fmod, St8sia3, Oprk1, Kcnq5, Foxp2, Slc5a7, Atp6v0d2, Slitrk3, Doc2b, Crybg3,
Elavl4, Pde1a, Dzip1, Hoxb13, Samd4, Mab21l2, Slc6a15, Tceal5, Cpe, Gabrg2, Enah, Tagln3, Zfhx4, Usp13, Fam181b, Popdc3, Tm4sf20, Gpr22, Rgs4, Meis2, Slc35f1, Plaat1, Jakmip3, Gcnt1, Ascl1,
Hand1, Col16a1, Ace, Fndc4, Kcnv1, St8sia5, Sphkap, Phox2b, Diras1, Luzp2, Tln1, Pcolce, Tmcc2, Serpini1, Cplx1, Cacng5, Fabp3, Camsap2, Sprn, Cartpt, Tmem47, Pla2g4f, Kcng4, Chl1, Tcf21,
Psd2, Icos, Gpr85, Trpc3, Tmod1, Tmem156, Asic4, Nrsn2, Dhh, Phf24, Frmd6, Ppp1r12a, Cntn1, Itih5, Gpc1, Cd47, Lrrn1, Pdzrn4, Zfp804a, Lgals1, Srrm4, Gfra1, Ltf, Sox10, Kif1b,
Spock3, Itgbl1, Lrrtm3, Map1a, Adam19, Rab9b, Afap1l2, Prokr1, Hoxd13, Reep1, Chrna3

Gene list: GSE68156 0 V 1 DEXTRAN MOUSE
Study: GSE68156
